Organism: Homo sapiens
Source: Harmonizome dataset Carcinogenome Chemical Perturbation Carcinogenicity Signatures
Set type: small molecule perturbation
Association: gene-small molecule perturbation associations by differential expression of gene following small molecule perturbation
Measurement: gene expression by L1000 assay

Increased expression (37):
CASP2, PPARG, HOXA5, SLC37A4, SSBP2, PPP1R13B, ACAA1, SGCB, RBBP5, MTA2, PMM1, GSTK1, LY75-CD302, HOXB7, ADRB2, GALNT12, HLA-DRB1, SDR39U1, SMU1, HLA-DRA, HOXA4, TOPORS, LOC122539214, DDX60, PLEKHJ1,
MSX1, MTHFD1, NRIP1, AFG2B, TBCCD1, GNA15, PRPF39, SLC43A1, CALML4, NUTF2, ABHD10, ZNF292

Decreased expression (35):
MSMO1, HMGCS1, CNDP2, TXNDC9, DNM1L, CCNB1, YME1L1, NT5DC2, PCCB, MTPAP, MAPKAPK3, SQLE, TXNL1, FADS2, YARS2, IDI1, CYP51A1, ATIC, ABI1, UBFD1, HSD17B7, TLCD3A, PLA2G4C, NME7, MVD,
RAB32, LHX1, NDUFS2, SERGEF, PITPNA, CCDC169-SOHLH2, DYNC2LI1, WAC, EPM2AIP1, GMPS

Gene set: CRCGN017_MCF10A.WT.HP_24H:D10
lg100754 1.0 um perturbation at 24 h in MCF10A.WT.HP (Carcinogenome)
